Organism: Homo sapiens
Source: Harmonizome dataset LINCS L1000 CMAP Chemical Perturbation Consensus Signatures
Set type: small molecule perturbation
Association: gene-small molecule associations by differential expression of gene following small molecule perturbation
Measurement: gene expression by L1000 assay

Increased expression (204):
AKAP10 ULK2 GYG1 MIA3 CRTAM PDSS2 DENR NDUFB2-AS1 STXBP5L NFYC PCLO TBL2 ZMPSTE24 IL1B ZFPM2 TRIT1 DEDD ASIC2 GTPBP8 LINC00667 GOLGA8A MDH2 SFI1 MANSC1 HESX1
CACNA1D GUSB GPR19 SRPRB PID1 SNRNP35 RAE1 ARL4A STAG3L4 CENPT PPP1R17 TAF11 ZCCHC10 PRL RRM2 GMNN BRD9 CXCL3 PYROXD1 NAA50 PRND VSIG10 ZNF200 TNIP3 STAT4
REG1B DEGS1 MYT1 CSK PPIP5K1 GPR17 PPIE MED8 KRAS MTCL2 FAM50B RALYL GRIK2 KIAA0319 BMAL1 DECR1 DHPS CHTOP CD6 KRABD4 YARS2 SLC6A2 TYW1 GINS2 ZFAND6
MPP3 AAK1 TBC1D30 LAT2 ERGIC2 CFAP69 WTAP FAHD2A SYT17 ORC5 AIRIM COPS3 ARHGAP45 CTSW EIF2B3 ZNF45 CAMTA2 LRRC40 TOP3A CLEC7A BCL2L1 KLHDC2 MAGEA8 TMEM184C NDRG3
NDUFS6 CBX3 CCL20 PKDREJ ETV1 PTBP2 TSNAX GABRA1 INPP5B SLC25A16 MMACHC DNAJC24 GTF2E1 ROBO1 TAF5L HCFC2 AKIRIN1 TIMM9 ZC3H12A CDH18 CEP15 NEK4 GABRG2 ICOS TTC19
NSUN5P1 SEC24C TSPYL2 MTCH2 ZBTB24 C1orf216 PMS2P5 ARGLU1 GNPTAB SRSF11 PSG1 SASH3 CNTN1 SMURF2 CEP72 DNAJB12 ATG4B EN2 MIOS EMC1 ZNF764 CERK HOXA10 ICA1 TTC12
TAX1BP3 PHLDA2 KCND2 ST8SIA5 ZNF226 ZSCAN12 CST8 HPCAL4 ATP5MF SIKE1 POLR2A PRPSAP2 GSTT1 WASL THOC5 SPOCK1 LIN7C TMEM106B CLCC1 IL7R ZSCAN16 FGF12 SPAG16 ELMO2 APOD
CETN3 ERI2 PLAGL1 B4GAT1 CSTF1 POLR2J4 SUPT4H1 PPFIA2 RAP1GAP2 TDG OPCML NAA40 EMC3 PRPS1L1 FECH FASTKD3 DMRT1 FUT1 SMNDC1 NGLY1 SLC25A11 COX11 NCALD RANBP17 INTS15
MAGOHB RNF19B CIRBP PEX12

Decreased expression (226):
CDK2, ZNF395, PER3, PGF, PTTG1IP, FCGRT, CD177, NCBP1, UBE2A, PPARA, GLUD2, ARL4C, APH1A, FNDC3B, SMU1, SCTR, MAG, SOX2, THRAP3, DCAKD, YWHAH, AP3B1, DLGAP5, CDK5RAP2, CHRNE,
PAPSS1, CDKN2A, SLC52A1, CTSZ, ZC3H13, ITPRID2, HLA-B, B3GNT2, ADCY8, ALDH18A1, IGF2-AS, CWF19L1, TRIP11, CRLF1, UCP3, ESPN, ABCD4, NUDT3, SPTLC2, DLG1, SEC14L2, METRN, ITGA6, SPAG8, PDE8A,
RGS9, ENDOD1, HLA-C, PLPPR3, ACLY, CDK5R2, SRSF1, ANKRD1, KRT37, TBL1XR1, PRODH, ZNF385D, CTNNA1, CASK, CALR, KRCC1, RXRG, OTUD7B, OSTF1, VIM, URI1, TBCA, NNT, YKT6, MYO1B,
BICD2, MAPK14, SLC16A8, SH3BP5, EMP3, UBTD1, FNDC3A, ME2, DAD1, CDK18, CYP2W1, EPHB6, HSPB1, HMOX1, GUCA2A, RETN, SUPT20H, PDE6A, PARP4, UNC5B, HNRNPUL2, NTN3, CERS2, AGPS, SERTAD2,
ITGB6, ITGB1, DOK4, WNT6, PPP2CB, FAM182A, IL36R, SEC23IP, TLX1, KCNQ1DN, DRD3, CASP7, CDC37, AKT1, EXOC5, C2orf68, SEM1, SH3PXD2A, LYPLA2, WNT5B, MAN2A1, HP1BP3, VPS13D, PMVK, UGP2,
RSU1, MAP3K2, HBE1, CDC50A, SACS, HSP90AA1, RPS2, GUCA2B, GNAQ, IGFALS, SCN5A, TEF, DTX4, SLC16A1, SLC2A10, SPTBN1, PDIA5, B4GALT1, KCNN3, UNC93A, KRT6B, RAB5C, DEFA6, CACNA1E, KRT16,
HSPA4, GRK2, AQP8, RAB14, TRPV2, MAP3K1, KRT3, CES1P1, NHERF2, GPR88, RPS20, HLA-F, TCF15, AHNAK, ANXA6, NAA35, MIA, ARSD, PCBP1, ANP32E, SPG21, PDCD11, TSPAN3, NPR2, POGK,
SMARCAL1, STX10, CLIC4, PJA2, RAB4A, HCRTR1, PAICS, FOXN3, B2M, TJP2, FGF17, H2BC9, ARHGAP19, PPIB, FOXC2, ELANE, BEX4, JAK1, WDR48, ANAPC1, VILL, SIX5, MTA2, KIF13B, TAF4B,
TMEM121, PEX16, EVX1, RTCA, COPB2, FAM215A, FGFR2, PPP1R3C, RAC3, SENP7, IQGAP1, GSN, CANX, ECHDC1, DRD4, E2F5, COXFA4L2, MSH2, TENT5A, PDIA6, PCDHGB4, HSD17B4, JCAD, ZFHX4, MYOF,
FARSA

Set: BRD-K73952959
